# CPC006 HCC15 6H-l-690,330-10.0

Organism: Homo sapiens
Source: Enrichr library LINCS L1000 Chem Pert
Set type: genes differentially expressed after treatment with a drug or compound
Resource: https://clue.io/

Up-regulated or higher (93):
AAGAB, ABI2, ACRV1, AKAP9, ALDOB, APMAP, APOBEC3A, APOBEC3B, ARFIP1, ARID5B, ASB4, ASMTL, ATP1B1, BCAP29, BTBD2, BTD, CAPRIN1, CASP6, CAST, CEBPZ, CEP85, CLIP1, COL4A3, COPZ2, CTSE,
CXCR4, CXCR5, CYP1A2, CYTH1, DNM1L, DNMT1, DSN1, ESR1, FBXO24, FGFR4, FLJ42627, FYN, GINS2, GLP2R, HUNK, HUS1, IDH3A, IER3IP1, IFNA14, IGHM, IL16, ITGA2, ITGB4, KCNQ2, LGI1,
MAP2K2, MEIS3P1, MOG, MT1G, MTMR7, MYC, NBR1, NCR3, NEU2, NPEPL1, NPHP1, NPHP4, NPRL3, NPY, NRG1, P2RY13, P2RY14, P2RY2, PBX1, PIN1P1, PKLR, PLEKHH3, PMEPA1, POLB, PTMA,
RBCK1, REEP4, RPA1, RREB1, SFRP1, SKIC2, SLC5A6, SOS2, SRCAP, TALDO1, TANC2, TGFBR2, TRIM13, UBR7, UGT8, WASHC3, ZNF768, ZNHIT3

Down-regulated or lower (47):
ACYP2, ADAMTS7, ADGRB3, AMN, ARHGAP35, ARL4C, ATAD2, ATP2A3, ATP2C1, ATXN7L1, AZI2, BABAM2, BCKDK, BCL10, BCLAF1, BLK, CALU, CAPRIN1, CARMIL1, CASP10, CDHR1, CEACAM1, CLDN7, COL8A1, DCUN1D4,
DDX19A, DHRS2, DNAH17, DNAJC4, DPM3, DPYD, DUSP1, ELK4, EPHA3, GINS1, GREM2, HEATR1, HSD17B11, ITGB2, NTRK2, PRB1, PRKAR1B, PTMA, SGCB, SH3BP5, VPS26C, ZNF91
